Organism: Homo sapiens
Source: Enrichr library LINCS L1000 Chem Pert
Set type: genes differentially expressed after treatment with a drug or compound
Resource: https://clue.io/

Up-regulated or higher (35):
- CCNB2 (cyclin B2)
- CFB (complement factor B)
- H2BC12L (H2B clustered histone 12 like)
- MAGEA3 (MAGE family member A3)
- ZFP36 (ZFP36 zinc finger CCCH-type)
- ADAMTS1 (ADAM metallopeptidase with thrombospondin type 1 motif 1)
- DOK5 (docking protein 5)
- NUP98 (nucleoporin 98 and 96 precursor)
- DNAJC6 (DnaJ heat shock protein family (Hsp40) member C6)
- MCOLN1 (mucolipin TRP cation channel 1)
- WT1 (WT1 transcription factor)
- IFI16 (interferon gamma inducible protein 16)
- SELENOP (selenoprotein P)
- CRISPLD2 (cysteine rich secretory protein LCCL domain containing 2)
- SLC1A1 (solute carrier family 1 member 1)
- MPP1 (MAGUK p55 scaffold protein 1)
- FAM171A1 (family with sequence similarity 171 member A1)
- PCDH9 (protocadherin 9)
- HLA-DRB1 (major histocompatibility complex, class II, DR beta 1)
- DCN (decorin)
- NT5DC2 (5'-nucleotidase domain containing 2)
- TRAM1 (translocation associated membrane protein 1)
- MAGEA6 (MAGE family member A6)
- HLA-DRA (major histocompatibility complex, class II, DR alpha)
- H2BC12 (H2B clustered histone 12)
- CHST15 (carbohydrate sulfotransferase 15)
- VNN1 (vanin 1)
- LEF1 (lymphoid enhancer binding factor 1)
- CPVL (carboxypeptidase vitellogenic like)
- CASP10 (caspase 10)
- HMOX1 (heme oxygenase 1)
- CYP1B1 (cytochrome P450 family 1 subfamily B member 1)
- HLA-DPA1 (major histocompatibility complex, class II, DP alpha 1)
- CD163 (CD163 molecule)
- H1-2 (H1.2 linker histone, cluster member)

Down-regulated or lower (31):
- ADIPOQ (adiponectin, C1Q and collagen domain containing)
- ANO1 (anoctamin 1)
- ASPH (aspartate beta-hydroxylase)
- AZGP1 (alpha-2-glycoprotein 1, zinc-binding)
- CALR (calreticulin)
- CAPG (capping actin protein, gelsolin like)
- CD24 (CD24 molecule)
- CRYBG1 (crystallin beta-gamma domain containing 1)
- CRYZ (crystallin zeta)
- EREG (epiregulin)
- ETV1 (ETS variant transcription factor 1)
- F3 (coagulation factor III, tissue factor)
- FMO2 (flavin containing dimethylaniline monoxygenase 2)
- G0S2 (G0/G1 switch 2)
- GALNT12 (polypeptide N-acetylgalactosaminyltransferase 12)
- GNA15 (G protein subunit alpha 15)
- HES1 (hes family bHLH transcription factor 1)
- HOXB6 (homeobox B6)
- HPGD (15-hydroxyprostaglandin dehydrogenase)
- IL1B (interleukin 1 beta)
- LRRC17 (leucine rich repeat containing 17)
- MLPH (melanophilin)
- MPZL2 (myelin protein zero like 2)
- NIBAN1 (niban apoptosis regulator 1)
- PGAM1 (phosphoglycerate mutase 1)
- PLIN1 (perilipin 1)
- S100A2 (S100 calcium binding protein A2)
- S100A4 (S100 calcium binding protein A4)
- SFRP1 (secreted frizzled related protein 1)
- SPDEF (SAM pointed domain containing ETS transcription factor)
- UCP2 (uncoupling protein 2)

Gene list: LJP005 PC3 24H-withaferin-a-1.11
